Set: CPC005 VCAP 24H-tocainide hydrochloride-10.0
Species: Homo sapiens
Database: Enrichr library LINCS L1000 Chem Pert
Set type: genes differentially expressed after treatment with a drug or compound
Resource: https://clue.io/

Up-regulated or higher (11):
- CACNA1I (calcium voltage-gated channel subunit alpha1 I)
- CD6 (CD6 molecule)
- CHST2 (carbohydrate sulfotransferase 2)
- CLN3 (CLN3 lysosomal/endosomal transmembrane protein, battenin)
- CLU (clusterin)
- CRB1 (crumbs cell polarity complex component 1)
- DTNA (dystrobrevin alpha)
- DUSP7 (dual specificity phosphatase 7)
- HAVCR1 (hepatitis A virus cellular receptor 1)
- MOG (myelin oligodendrocyte glycoprotein)
- P2RY13 (purinergic receptor P2Y13)

Down-regulated or lower (16):
ASGR2, CDC42, CAV2, NQO2, ABCG1, ATF1, ASAP2, NOS2, JMJD7, L1CAM, TMEM109, CTNNA1, B9D2, TIMELESS, HNRNPH3, HUS1
